LJP006 MDAMB231 24H-WZ-4-145-10
Homo sapiens, Enrichr library LINCS L1000 Chem Pert

Set type: genes differentially expressed after treatment with a drug or compound
Resource: https://clue.io/

Up-regulated or higher (98):
- AAMDC (adipogenesis associated Mth938 domain containing)
- ABHD4 (abhydrolase domain containing 4, N-acyl phospholipase B)
- AIF1 (allograft inflammatory factor 1)
- ALDOC (aldolase, fructose-bisphosphate C)
- ASAH1 (N-acylsphingosine amidohydrolase 1)
- ASS1 (argininosuccinate synthase 1)
- ATP6V1G1 (ATPase H+ transporting V1 subunit G1)
- BEX1 (brain expressed X-linked 1)
- BEX3 (brain expressed X-linked 3)
- BLVRB (biliverdin reductase B)
- C1RL (complement C1r subcomponent like)
- CD55 (CD55 molecule (Cromer blood group))
- CDIPT (CDP-diacylglycerol--inositol 3-phosphatidyltransferase)
- CDKN1C (cyclin dependent kinase inhibitor 1C)
- CFD (complement factor D)
- CFI (complement factor I)
- CHAC1 (ChaC glutathione specific gamma-glutamylcyclotransferase 1)
- CPT1A (carnitine palmitoyltransferase 1A)
- CRABP2 (cellular retinoic acid binding protein 2)
- CST1 (cystatin SN)
- CTH (cystathionine gamma-lyase)
- CTSA (cathepsin A)
- CTSL (cathepsin L)
- CYP51A1 (cytochrome P450 family 51 subfamily A member 1)
- DDIT3 (DNA damage inducible transcript 3)
- DHCR24 (24-dehydrocholesterol reductase)
- DHCR7 (7-dehydrocholesterol reductase)
- DHRS2 (dehydrogenase/reductase 2)
- DNASE2 (deoxyribonuclease 2, lysosomal)
- ECH1 (enoyl-CoA hydratase 1)
- EFNA1 (ephrin A1)
- ETFB (electron transfer flavoprotein subunit beta)
- FADS1 (fatty acid desaturase 1)
- FAM117A (family with sequence similarity 117 member A)
- FBN2 (fibrillin 2)
- FDPS (farnesyl diphosphate synthase)
- GAA (alpha glucosidase)
- GABARAPL2 (GABA type A receptor associated protein like 2)
- GLRX (glutaredoxin)
- GPNMB (glycoprotein nmb)
- GPR137B (G protein-coupled receptor 137B)
- GRN (granulin precursor)
- H2BC5 (H2B clustered histone 5)
- HEXA (hexosaminidase subunit alpha)
- HMGCS1 (3-hydroxy-3-methylglutaryl-CoA synthase 1)
- HSD17B7 (hydroxysteroid 17-beta dehydrogenase 7)
- HSPB8 (heat shock protein family B (small) member 8)
- IDH1 (isocitrate dehydrogenase (NADP(+)) 1)
- IDI1 (isopentenyl-diphosphate delta isomerase 1)
- IDS (iduronate 2-sulfatase)
- IFIT1 (interferon induced protein with tetratricopeptide repeats 1)
- KLHL24 (kelch like family member 24)
- LAMP2 (lysosome associated membrane protein 2)
- LDLR (low density lipoprotein receptor)
- LGMN (legumain)
- LGR4 (leucine rich repeat containing G protein-coupled receptor 4)
- MAGEA3 (MAGE family member A3)
- MAGEA6 (MAGE family member A6)
- MAGED2 (MAGE family member D2)
- MARCHF6 (membrane associated ring-CH-type finger 6)
- MSMO1 (methylsterol monooxygenase 1)
- MXI1 (MAX interactor 1, dimerization protein)
- NEU1 (neuraminidase 1)
- NIPSNAP1 (nipsnap homolog 1)
- NUPR1 (nuclear protein 1, transcriptional regulator)
- OLFML3 (olfactomedin like 3)
- ORAI3 (ORAI calcium release-activated calcium modulator 3)
- PAIP1 (poly(A) binding protein interacting protein 1)
- PBXIP1 (PBX homeobox interacting protein 1)
- PIEZO2 (piezo type mechanosensitive ion channel component 2)
- PLEKHA5 (pleckstrin homology domain containing A5)
- PLPP3 (phospholipid phosphatase 3)
- PROS1 (protein S)
- QPRT (quinolinate phosphoribosyltransferase)
- RABGGTB (Rab geranylgeranyltransferase subunit beta)
- RNF128 (ring finger protein 128)
- SC5D (sterol-C5-desaturase)
- SCD (stearoyl-CoA desaturase)
- SLC16A6 (solute carrier family 16 member 6)
- SLC67A1 (solute carrier family 67 member 1)
- SLC6A8 (solute carrier family 6 member 8)
- SPATA20 (spermatogenesis associated 20)
- SPINK2 (serine peptidase inhibitor Kazal type 2)
- SQLE (squalene epoxidase)
- SQSTM1 (sequestosome 1)
- STK26 (serine/threonine kinase 26)
- STXBP2 (syntaxin binding protein 2)
- SULT1A1 (sulfotransferase family 1A member 1)
- SULT1C2 (sulfotransferase family 1C member 2)
- TCEAL9 (transcription elongation factor A like 9)
- TFPI (tissue factor pathway inhibitor)
- TM7SF2 (transmembrane 7 superfamily member 2)
- TOM1L1 (target of myb1 like 1 membrane trafficking protein)
- TPP1 (tripeptidyl peptidase 1)
- TRAK2 (trafficking kinesin protein 2)
- TSC22D3 (TSC22 domain family member 3)
- VAT1 (vesicle amine transport 1)
- ZNF652 (zinc finger protein 652)

Down-regulated or lower (89):
- JUN (Jun proto-oncogene, AP-1 transcription factor subunit)
- RRS1 (regulator of ribosome synthesis 1)
- BIN1 (bridging integrator 1)
- AURKB (aurora kinase B)
- GCLM (glutamate-cysteine ligase modifier subunit)
- HJURP (Holliday junction recognition protein)
- CENPA (centromere protein A)
- DTL (denticleless E3 ubiquitin protein ligase adapter)
- THBS1 (thrombospondin 1)
- ITGA6 (integrin subunit alpha 6)
- CD9 (CD9 molecule)
- USP1 (ubiquitin specific peptidase 1)
- CRIP2 (cysteine rich protein 2)
- TUBB4B (tubulin beta 4B class IVb)
- DLGAP5 (DLG associated protein 5)
- CCND2 (cyclin D2)
- BLMH (bleomycin hydrolase)
- BMP6 (bone morphogenetic protein 6)
- SPP1 (secreted phosphoprotein 1)
- HMGB2 (high mobility group box 2)
- LMNB1 (lamin B1)
- SMC4 (structural maintenance of chromosomes 4)
- UBE2C (ubiquitin conjugating enzyme E2 C)
- TPX2 (TPX2 microtubule nucleation factor)
- H2AX (H2A.X variant histone)
- RTN1 (reticulon 1)
- ENO1 (enolase 1)
- BUB1 (BUB1 mitotic checkpoint serine/threonine kinase)
- GINS1 (GINS complex subunit 1)
- MCM10 (minichromosome maintenance 10 replication initiation factor)
- IGHM (immunoglobulin heavy constant mu)
- MCM7 (minichromosome maintenance complex component 7)
- NRP1 (neuropilin 1)
- MELK (maternal embryonic leucine zipper kinase)
- HIGD1A (HIG1 hypoxia inducible domain family member 1A)
- PRKCH (protein kinase C eta)
- FANCI (FA complementation group I)
- PUS7 (pseudouridine synthase 7)
- NUSAP1 (nucleolar and spindle associated protein 1)
- MYCBP (MYC binding protein)
- ZWINT (ZW10 interacting kinetochore protein)
- SMYD2 (SET and MYND domain containing 2)
- MCM3 (minichromosome maintenance complex component 3)
- PLK1 (polo like kinase 1)
- FEN1 (flap structure-specific endonuclease 1)
- MCM4 (minichromosome maintenance complex component 4)
- CDC25A (cell division cycle 25A)
- MKI67 (marker of proliferation Ki-67)
- CDCA8 (cell division cycle associated 8)
- FXYD5 (FXYD domain containing ion transport regulator 5)
- UBR7 (ubiquitin protein ligase E3 component n-recognin 7)
- POLE2 (DNA polymerase epsilon 2, accessory subunit)
- YKT6 (YKT6 vesicular SNARE protein)
- CDK1 (cyclin dependent kinase 1)
- PBK (PDZ binding kinase)
- ENC1 (ectodermal-neural cortex 1)
- MCM6 (minichromosome maintenance complex component 6)
- USP7 (ubiquitin specific peptidase 7)
- CSE1L (chromosome segregation 1 like)
- EED (embryonic ectoderm development)
- TGFBR2 (transforming growth factor beta receptor 2)
- AUTS2 (activator of transcription and developmental regulator AUTS2)
- CCNA2 (cyclin A2)
- TOP2A (DNA topoisomerase II alpha)
- LTF (lactotransferrin)
- VRK1 (VRK serine/threonine kinase 1)
- RFC3 (replication factor C subunit 3)
- KIF20A (kinesin family member 20A)
- KIF4A (kinesin family member 4A)
- PRC1 (protein regulator of cytokinesis 1)
- EZH2 (enhancer of zeste 2 polycomb repressive complex 2 subunit)
- GINS2 (GINS complex subunit 2)
- LBR (lamin B receptor)
- SERPINE1 (serpin family E member 1)
- TMPO (thymopoietin)
- CTPS1 (CTP synthase 1)
- SNRPB (small nuclear ribonucleoprotein polypeptides B and B1)
- SFRP1 (secreted frizzled related protein 1)
- CDC20 (cell division cycle 20)
- UCHL1 (ubiquitin C-terminal hydrolase L1)
- PTMA (prothymosin alpha)
- CAST (calpastatin)
- RRM2 (ribonucleotide reductase regulatory subunit M2)
- FIS1 (fission, mitochondrial 1)
- CDC6 (cell division cycle 6)
- SRM (spermidine synthase)
- ILF3 (interleukin enhancer binding factor 3)
- CRIM1 (cysteine rich transmembrane BMP regulator 1)
- PCNA (proliferating cell nuclear antigen)
